# Capsaicin-35 mg/kg in CMC-Rat-Liver-5d

Organism: Rattus norvegicus
Source: Enrichr library DrugMatrix
Set type: genes differentially expressed in rat or human cells and tissues after a compound
Resource: https://ntp.niehs.nih.gov/drugmatrix/

Up-regulated or higher (288):
Cmbl Uox Sdhd Cyp4f6 Jun Pecr Mlycd Acox2 C9h2orf69 Khk Ndufa5 Sult1e1 Cd302 Csad Pex14 Sds Hmga2 Pck1 Klf6 Dio1 Glod5 Selenop Sult1a1 Otc Ppp1r3c
Sc5d Tm4sf4 Trappc6a Sec11a Gclc Napa Hsd17b6 Fasn Atp5mc3 Slc10a1 Lamtor2 Gldc Kdelr1 Ugt2b15 Asgr2 Bkgd RGD1309362 Rarres2 Hsd17b10 Canx Psmb4 Prodh1 P4hb Tst Psme2
Lrp1 Rcl1 Gdi2 Prdx1 Cpb2 Bhlhe40 Ctsc Rtcb Cyb5a Cela1 RGD1565157 Zfp36 Timm10 Slco2b1 Akr1c14 Tsc22d3 Akr1d1 Myo1b Txndc15 Rida Ergic1 Amacr Atp6ap2 Gfm1 Depp1
Cfi LOC120101643 Pawr Rbis Ethe1 Rps10 Slc2a2 Tsku Pnp Uso1 Cyp3a23-3a1 Hp Hadh Atf3 Avpr1a Cebpa Perp Nop9 Emc2 Tmem205 Dnaja2 Pmpca Pxmp2 Maob Dars1
Abca8a Cyb5b Acaa2 Gnmt C3 Pdk1 Azgp1 Slc22a1 Mal2 Gk Uqcrc2 Bckdhb Stau1 Pnrc1 Gls2 Arf5 Hspb8 Cmpk1 Crot Rdh16 Pah Pdk4 Arg1 Cyp51 Zfp354a
Serping1 Trib1 Hrg Tmed7 Fbp1 Lurap1l Ppa1 Ppif Slc38a3 Ppp1cc Minpp1 Kansl1l Dgat2 Ninj1 Enpp2 Hspa5 Cpeb4 Cyp2c6 Btg2 Kmt2b Aadac Fabp1 Tfrc Ece1 Ahcy
Gbe1 Slc37a4 Nudt4 Pgrmc1 Fetub Nfe2l2 Cth Bet1 Cyp1a2 H1f0 Srsf11 Aifm1 Urah Banf1 Echdc2 Junb Baat Igfbp3 Chpt1 Rpsa Strn Psmb3 Rps20 Rpl39 Pccb
Fgb Cdo1 LOC302085 Nit2 Fbxo9 Popdc2 Ier2 Ddc Tmed9 Selenbp1 C4bpa Mcee Nme1 Tmed2 Serp1 Furin Pon1 Stac3 Sumo3 Hmgcs1 Nsdhl Aadat Itih4 Copz1 Myh9
Sar1b Litaf Fads1 Ube2b Hpn Gnpnat1 Pgk1 Acsl1 Cstb Amfr Atosa Rnf139 Csrp1 Hao2 Acta2 Gck Serpina3m Sigmar1 Tmem97 Abcb11 Dpyd Rps15 Cyp3a18 Cyp2a2 Slc16a1
Tmem223 Rps17 Zfp36l1 Pklr Srsf5 Gadd45a Mvk Msmo1 Ccnl1 Slc25a25 Prodh2 Sod2 Dhrs3 Ttn Cycs Mgst1 Rad23b Acads Hsd17b12 Tsc22d1 Sdf2l1 Lypla1 Klf9 Dpp4 Sec22b
Olr59 Chka Araf Mgat1 Mgat2 Bsg Pfdn5 Insig2 Creg1 Comt Slc38a2 Hibadh Ppm1b Egr1 Mpc1 Dstn Rab38 Cdc50a Inhbe Echs1 Slc19a2 Tat Trappc13 Selenof Oas1k
Rhoa Bcas2 Crem Nr0b2 Gamt Ldha Ldlr Txndc12 Hmgcr Cyp2c11 Atp5mc2 Cyp2e1 Dhtkd1

Down-regulated or lower (312):
Abhd14b, Abtb2, Acaa1b, Acadvl, Acly, Acox1, Acsl4, Adh1c, Adora3, Adtrp, Agt, Akap4, Akr7a3, Alad, Alb, Aldh3a2, Ammecr1l, Ang, Ankrd13c, Aox1, Ap2m1, Apcs, Apoa1, Apoa2, Apoa5,
Apoc1, Apoe, As3mt, Asic3, Atp5f1a, Atp5mc1, Atp5pb, Atp5po, Atp6v1c1, Babam2, Bcap31, Bnip3l, Bola1, Bri3, Btf3, C13h1orf115, C1h11orf98, C1qbp, C1qc, C2, C4bpb, C5h1orf210, C9, Ca3, Cavin3,
Ccdc47, Ccdc59, Ccl6, Cd63, Cd74, Cdc42, Cdh1, Cdh17, Cdv3l1, Cept1, Ces1c, Cideb, Cisd3, Clk4, Clu, Cnppd1, Col18a1, Cops4, Cox19, Cox5a, Cox7b, Cp, Cpn1, Cpt1a, Cpt2,
Creld2, Ctsf, Ctsl, Cxxc5, Cyp2c22, Cyp2f4, Cyp3a9, Cyp7a1, Dcxr, Decr1, Diaph1, Dnpep, Dpys, Dusp11, Dusp7, Dync1li2, Eci3, Eef1b2, Egfr, Ehhadh, Ei24, Eif3h, Eif4g2, Eif5, Emc10,
Emc3, Ephx1, Erlin1, Esd, Etf1, F10, Fabp7, Fah, Fahd2a, Fcf1, Fcgrt, Fcna, Fem1b, Fh, Fmo1, Fmo5, Fth1, G6pc1, Gabarap, Gars1, Gc, Gchfr, Gclm, Gda, Glul,
Gnb1, Grpel1, Gspt1, Gsta2, Gstm1, Gsta3, Gstp1, Gstt3, Gys2, Hacl1, Hadhb, Hal, Hand1, Havcr1, Hectd1, Hmgn1, Hnrnpm, HSD3B, Hspa8, Hspe1, Ibsp, Icam1, Il6st, Ip6k1, Isca2, Itih3,
Itm2c, Jchain, Kctd6, Kynu, Lamp1, Larp4b, Lcat, Ldhal1, Lman1, LOC366772, LOC679725, Lrpprc, Luc7l2, Lypla2, Manf, Map2k5, Mapk6, Masp2, Mbl1, Mgmt, Mrpl18, Mrpl28, Mrpl30, Mrpl41, Mrpl42,
Mrps12, Mrps23, Mrps5, Mrps7, Msl2, Mxd4, Naxd, Ndufa3, Ndufb11, Ndufb5, Ndufb7, Ndufs7, Ndufv2, Nedd8, Nlgn2, Nomo1, Npm1, Nptxr, Nr1h4, Nrep, Nsun2, Nupr1, Orm1, Osbpl9, Osgin1,
Pacc1, Pbld1, Pdia4, Pex19, Pgam1, Pgap2, Pgap6, Phlda3, Pias1, Pigr, Plpp3, Pnpla2, Polr2i, Pon2, Prdx2, Prdx4, Proc, Prpsap2, Psma6, Psmd4, Psme1, Ptdss1, Ptpn11, Pts, Pttg1ip,
Pyroxd2, Rab29, Rab5if, Rack1, Ran, Rbp1, Rfc1, RGD1563521, Rnase4, Rnaset2, Rnf10, Rnf19a, Rpl10a, Rpl12, Rpl21, Rpl23, Rpl29, Rpl32, Rpl6, Rps11, Rps19, Rps3a, Rps6, Rps8, RT1-Da,
Sars1, Scrn2, Sdf4, Secisbp2l, Serpina3c, Serpina3n, Serpini2, Sert1, Sf3b2, Shfl, Slc22a18, Slc22a7, Slc25a30, Slc39a4, Slc40a1, Slc6a13, Smad5, Snrpel1, Snw1, Snx5, Sod1, Son, Sorbs1, Sorbs2, Spcs3,
Spp2, Sqor, Srm, Ssna1, Stmn1, Sts, SULT1C1, Sult2a1, Dst, Tagln2, Tardbp, Tbca, Tcp1, Tgoln2, Thada, Tmem150a, Tmem176a, Tmem50a, Tprg1l, Tpt1, Tubb4b, Tubb5, Txn1, Txnip, Ubl3,
Ugdh, Ugp2, Uqcrh, Vdac2, Vdac3, Vegfa, Vps51, Vtn, Wbp1l, Wfdc2, Xylb
